A549 QUERCETIN 10NM 24H
Homo sapiens, Enrichr library Sciplex Drug Perturbation Signatures 2025

Set type: genes differentially expressed after treatment with a drug or compound
Resource: https://jaspar.elixir.no/

Up-regulated or higher (500):
ABI2 ABTB3 ACACA ACBD6 ACOX1 ACSL3 ACTN4 ACTR2 ADD1 ADGRE5 ADIPOR2 ADPGK ADRM1 AGR2 AHNAK2 AHSA1 AKR1B10 AKR1C1 AKR1C2 AKR1C3 ALDH3A1 ALDH3A2 ANKRD11 ANKRD26 ANKRD28
ANO10 ANXA2 AP1S3 APBB2 APRT AREG ARHGAP11B ARPC4-TTLL3 ASPM ASXL2 ATAD2 ATP2B1 ATP2B4 ATP5F1B ATP5MJ ATRX AURKA B4GALT1 BCAP31 BCAR3 BCLAF1 BHLHE40 BLTP1 BMP6 BPNT2
BRCA1 BRCA2 BSG C5 CADM2 CALM1 CALR CALU CANX CAPN2 CAPNS1 CAV1 CBR1 CCND1 CCT6A CD320 CD81 CEACAM6 CEBPZ CEMIP2 CENPB CENPE CENPF CENPP CHD4
CHD9 CHLSN CHST11 CHURC1 CIP2A CIZ1 CKAP4 CLIC1 CLN6 CLN8 CLU COL4A4 COL5A2 COLGALT1 CORO1C CPLX2 CPNE4 CPT1A CSE1L CTNND2 CTPS1 CTSB CTSD CUL2 CXXC1
CYP4F11 DAAM1 DAD1 DAG1 DCAF6 DCAF7 DCBLD2 DDB2 DDOST DDX17 DDX24 DDX52 DDX56 DENND1A DHX36 DHX57 DIAPH1 DIAPH3 DIS3L2 DNAAF5 DNAJA1 DNAJC5 DNM2 DNMT1 DOCK1
DPYSL2 DSCAM DSPP DST DSTN DYNC1LI2 E2F3 EDF1 EIF3A EIF4G1 EIF4G3 EIF5AL1 ELF3 ELOVL5 ELP4 EMC7 EMP2 EMP3 EMSY ENAH ENO1 EPRS1 ERC2 ETF1 FADS2
FAM107B FAM174B FAM193A FANCA FASN FAT1 FBXL5 FCHO2 FGD4 FKBP4 FLNA FN1 FRK FTH1 FTL GALNT10 GAPDH GART GCLM GNAI1 GPBP1 GPX2 GSTP1 GXYLT1 H3-3B
HACD2 HACD3 HCFC1 HELLS HHIPL2 HINT1 HNRNPDL HOOK3 HSF1 HSP90AA1 HSP90B1 HSPA5 HSPA8 HSPB1 HSPD1 HSPH1 HUWE1 ID3 IDH1 IFT54 IGF2BP1 IKBIP ILF3 INTS6 IQGAP2
ITGA2 ITPRIPL2 ITSN1 JAK1 JPT1 KDELR1 KIAA0319L KIAA1958 KIF11 KIF18A KIF1B KIF21A KIF23 KIF4A KIF5B KLHDC10 KMT2C KNL1 KPNA4 KPNB1 KRT18 KRT19 KRT7 KRT8 KRTAP11-1
KTN1 LAMP2 LANCL1 LARP1 LBR LDHA LDLR LGALS3BP LIMS1 LMBR1 LMO7 LPIN1 LRIF1 LRIG1 LRP10 LRP11 LRP6 LRP8 LY6E MAP1B MAP2K1 MAP2K5 MAP4K3 MAPKAP1 MASTL
MBNL1 MCM6 MCM8 MELTF MESD METTL2A MGME1 MICAL2 MKI67 MLEC MLLT10 MORC4 MRPS34 MRTFB MSH2 MTREX MYCBP2 MYL12B MZT2B NAP1L1 NCAPD2 NEDD8 NEO1 NFIB NIN
NME1 NME7 NOP56 NQO1 NRCAM NSD2 NSD3 NT5C2 NT5C3A NUDT5 NUSAP1 OGA OPA3 OXSR1 P4HB PABPC1 PARK7 PARPBP PBX1 PCLAF PCYOX1 PDIA6 PDLIM5 PEPD PHB2
PHF14 PHIP PIF1 PIGN PIK3C2A PIKFYVE PIP5K1A PITPNA PKM PLCE1 PLEKHB2 PLOD3 PLXNB2 PMEPA1 POLR1A POLR2L POLR3A POTEF PPA1 PPIB PPP2R5C PPP3CA PPP5C PPP6C PRC1
PRDX5 PRIM2 PRKDC PRMT1 PRR11 PRRC2B PRRC2C PSMB4 PSMB7 PSMD14 PSMD4 PTCD3 PTGES2 PTGR1 PTGS2 PTMS PTPN18 PTPRF PUM1 QSER1 RAB10 RBBP6 RBFOX2 RBL1 RBM15
RBM26 RBPMS RCAN3 RDX RECQL REEP5 RFWD3 RHOA RHOBTB1 RHOC RHOG RNASE1 RNF167 RNF213 RNF24 RNGTT RPL12 RPL13A RPL18 RPL19 RPL27 RPL27A RPL3 RPL30 RPL31
RPL32 RPL37 RPL37A RPL38 RPL7A RPL8 RPLP0 RPLP1 RPLP2 RPS12 RPS15 RPS16 RPS20 RPS23 RPS3 RPS5 RPS6 RPS6KA3 RPS8 RSF1 RSPO3 RTN4 S100A10 S100A11 S100A4
S100A6 SARAF SBNO1 SDC1 SEC63 SELENOI SERINC1 SERPINB9 SETX SFT2D2 SFXN5 SIMC1 SLC12A2 SLC1A5 SLC44A1 SLC71A2 SLC7A11 SLCO3A1 SMC4 SMG1 SMIM44 SMYD3 SND1 SNRPB SPAG9
SPRED2 SRC SRRM1 SRRM2 SRSF10 SSR1 SSRP1 ST6GAL2 STAG2 STAT6 STRBP SUGP2 TAF15 TAF3 TCF7L1 TDG TFF1 TGIF1 TGOLN2 THEM4 TICRR TKT TLN1 TM4SF1 TM4SF20
TMBIM6 TMED3 TMEM131 TMEM87A TMPO TMSB10 TNFRSF1A TNFRSF21 TNPO1 TOMM7 TPI1 TRAM1 TUBA1B TUBB TUBGCP5 TXNDC15 TYW1 UBE2D1 UBE2D3 UBE2H UBL4A UGDH UGGT1 ULK2 UPF2
USP1 USP22 USP40 USP47 USP8 VCPIP1 VEZT VIM WAC WASF2 WBP11 WNK1 XRCC5 YBX1 YLPM1 YWHAB YWHAE YY1AP1 ZBTB38 ZC3H4 ZC3HAV1 ZMYND8 ZNF280D ZNF407 ZNRF1

Down-regulated or lower (500):
AAK1, AATF, ABCC1, ABCC2, ABCC3, ABCC4, ABHD18, ABHD3, ACAD10, ACADM, ACBD3, ACTR3B, ADAMTS10, ADCY8, ADGRA3, ADGRG6, ADNP, AFDN, AGAP1, AGFG1, AHCY, AKAP13, AKT2, ANAPC5, ANKIB1,
ANKMY1, ANKRD27, AOPEP, APP, ARFGEF1, ARHGAP12, ARHGAP17, ARHGAP26, ARHGAP5, ARHGEF2, ARHGEF28, ARHGEF3, ARID2, ARID4B, ARIH1, ARL15, ARMH3, ASAP1, ASH1L, ATE1, ATG10, ATM, ATP10A, ATRN, ATXN1,
ATXN3, AVL9, BABAM2, BAZ1B, BCAS3, BCL2L1, BCL2L13, BICC1, BICD1, BICRAL, BIRC6, BMPR1B, BRAF, BSDC1, C2CD3, CACNA1D, CACNG8, CAMK2D, CAPRIN1, CARD8, CCDC12, CDC42, CDK19, CDR2, CDS2,
CEP85L, CFLAR, CHD7, CHD8, CLEC16A, CLINT1, CLYBL, CMIP, CMTM4, CNNM1, CNOT6L, CNTN1, CNTNAP3B, COA1, COMMD1, CPEB4, CPSF6, CRTC3, CS, CSGALNACT1, CSTPP1, CTBP2, CTDSPL2, CUEDC1, CUX1,
CYB5B, CYP24A1, CYRIB, DAPK1, DAZAP2, DENND4C, DENND5B, DIP2C, DNAAF9, DNAJB14, DOCK5, DSCAML1, EARS2, EFNA5, EHBP1, ELMO1, ELP3, EML4, EPN2, EPS8, ERC1, ERCC6L2, ERGIC1, EVI5, EXOC4,
EXOC6B, EXT1, FAM114A1, FAM222B, FANCD2, FANCL, FARP2, FBL, FBXL2, FBXL7, FBXW4, FCGBP, FER, FGD6, FGF13, FGFR4, FHIT, FKBP14, FMN2, FMNL2, FOCAD, FOXJ3, FOXK1, FOXP1, FRMD3,
FRYL, G3BP2, GAPVD1, GARRE1, GFPT1, GIPC1, GLDC, GNAQ, GNG12, GOLGA4, GPATCH8, GPC6, GPCPD1, GPHN, GPRIN3, GRAMD1A, GRIN2B, GSK3B, GULP1, HARS1, HDAC8, HDLBP, HELZ, HERC1, HERC4,
HGD, HIP1, HLCS, HMBOX1, IFNAR1, IGF2BP3, IMMP2L, INTS7, IQCB1, IQSEC2, ITFG1, ITGAV, ITSN2, IWS1, JMJD1C, KANK1, KATNBL1, KCNT2, KDM3B, KIAA1549, KIAA1671, KIF13A, KIF13B, KSR1, KYNU,
LAMA5, LAMB1, LARP4B, LGALS12, LIMK1, LINGO2, LIPH, LITAF, LPGAT1, LPP, LRBA, LRMDA, LRRFIP2, LRRK2, LTBP1, LUC7L, LYRM4, MACF1, MACROD2, MAGED1, MAML3, MAP3K14, MAP3K3, MAPK10, MARK3,
MB21D2, MBTD1, MCM9, MCU, MDM2, MECP2, MED13L, MED14, MFF, MFHAS1, MGST3, MICAL3, MKLN1, MLLT3, MLPH, MMAB, MPP3, MROH1, MRPL13, MSI2, MTCL2, MTUS1, MUC5AC, MUC5B, MYO1D,
MYO1E, NAAA, NCOA1, NCOA3, NEDD4, NEDD4L, NEK9, NFAT5, NHS, NLK, NOL10, NONO, NPAS2, NPTN, NR6A1, NRG1, NRP1, NUDCD3, NUDT19, NUFIP2, NUMB, NVL, OPHN1, PAFAH1B2, PALLD,
PANK2, PAPPA, PAPSS2, PARD3B, PARP4, PBX3, PCCA, PCDH9, PCDHB16, PCED1B, PCNX1, PDE10A, PDE3A, PDE4D, PDE7A, PDE7B, PDE8A, PDPK1, PEAK1, PHF12, PHF21A, PHLDB2, PHTF1, PIAS1, PICALM,
PIK3C2B, PKP4, PLEKHH2, PM20D1, POGZ, POLG2, PPARA, PPM1D, PPP1R12B, PPP2R2A, PPP4R1, PPP6R2, PRKAA1, PRKAA2, PRKRIP1, PRPF3, PSD3, PSEN1, PSMB1, PTPN14, PTPN2, PTPN9, PTPRM, PTPRS, PUF60,
R3HDM1, RAB11FIP3, RAB1A, RAB3GAP2, RAB6A, RAD51B, RAD9A, RAI14, RALY, RAP1GAP2, RASA2, RBL2, RBM19, RBM39, RBM47, RBM5, RBM6, RERE, RHOT1, RIC1, RILPL1, RMND5A, RNF145, RNF149, RNF217,
RNF34, ROBO1, ROCK1, RORA, RPL7L1, RPS10, RPS14, RPS6KC1, RPSA, RRBP1, SBF2, SCAF11, SCGB2B2, SCMH1, SEC14L1, SELENOS, SEMA3C, SENP6, SEPTIN6, SEPTIN9, SERPINA2, SERPINE1, SETD5, SETDB1, SF3B1,
SFPQ, SH3RF1, SHANK2, SHLD1, SIPA1L3, SLC16A4, SLC22A3, SLC23A1, SLC25A37, SLC35F3, SLC39A11, SMG6, SOAT1, SORT1, SP3, SPAG1, SPG11, SPIDR, SPIRE1, SQSTM1, SRBD1, SREBF2, SRFBP1, SRPK2, SS18,
SSH2, ST3GAL3, STAT3, STIM1, STK38, STX1A, SUPT3H, SVIL, SYMPK, SYNJ2, TAF1B, TANC1, TANC2, TAOK1, TAOK3, TBC1D16, TBC1D8, TBL1X, TCF12, TCF20, TCIRG1, TENT2, TFCP2, TFDP1, TFPI,
THADA, THRB, THSD4, THSD7A, TJP1, TLN2, TM9SF4, TMCC1, TMEM135, TMEM230, TMEM263, TMEM41B, TMPRSS4, TMTC2, TNFRSF10B, TNRC6A, TNRC6B, TNS3, TOGARAM1, TOM1L2, TPD52, TRAF3, TRAP1, TRIM27, TRIM9,
TRIP12, TSG101, TTC28, TULP4, TUT4, UBE2D2, UBE2E1, UBE2E2, UBE3C, UBE3D, UBR5, UHRF2, UNK, USP14, USP3, USP32, UTP6, VAV3, VMP1, VPS37A, VPS53, VPS54, WDFY3, WSB1, WWC2,
WWOX, WWP1, WWTR1, YME1L1, YWHAG, YWHAQ, ZBTB20, ZCCHC10, ZCCHC17, ZCCHC7, ZFAND3, ZFAND6, ZFHX3, ZFYVE16, ZFYVE9, ZKSCAN1, ZMAT4, ZMIZ1, ZNF236, ZNF33A, ZNF609, ZNF638, ZNF644, ZRANB3, ZSWIM6
